Gene list: A549 XAV-939 1ΜM 24H
Species: Homo sapiens
Database: Enrichr library Sciplex Drug Perturbation Signatures 2025
Set type: genes differentially expressed after treatment with a drug or compound
Resource: https://jaspar.elixir.no/

Up-regulated or higher (500):
ABCC1, ABCC2, ABHD12, ABHD2, ABTB3, ACACA, ACBD6, ACSL3, AK1, AKR1B10, ALDH1A1, ALDH3A1, ALDH3A2, ANKRD11, ANKRD26, ANP32A, AOPEP, APOO, AQP3, AQR, AREG, ARHGAP10, ARHGAP18, ARHGAP24, ARHGAP35,
ARID4B, ARL4C, ARL6IP1, ARMC8, ASCC3, ASPH, ATAD5, ATF6, ATL3, ATP5MC2, ATP6V0A1, ATXN2, AURKA, B4GALT5, BAZ1B, BAZ2A, BAZ2B, BBX, BCAP29, BCOR, BICD1, BLTP2, BRAF, BRCA1, BRD2,
BRI3BP, BRWD3, BUB1, CACUL1, CALM2, CAMKK1, CAMKMT, CAND1, CAVIN1, CCDC14, CCDC47, CCDC6, CCNY, CCNYL1, CCT8, CD2AP, CD63, CDCA2, CEACAM6, CELF1, CENPE, CENPF, CENPP, CHD4, CIAO2A,
CLASP2, CLNS1A, CLTC, CMIP, CMTM8, CNOT10, CNOT2, CNTNAP3, CPLX2, CPNE8, CPPED1, CRCP, CSE1L, CTNND1, CUEDC1, CUL3, CUL4A, CUL4B, CYBA, CYP1B1, DAG1, DAND5, DAPK1, DDX18, DDX52,
DHX9, DIAPH1, DIAPH2, DIP2B, DLG5, DMWD, DNA2, DNAJC22, DNAJC5, DNAJC9, DNM1L, DOCK10, DPY19L1, DSPP, DST, DSTN, DYNC1LI1, EBF1, EEF1D, EFNA5, EFTUD2, EIF3A, EIF4B, ELMO1, EMC3,
ENAH, ENO1, EPB41, EPB41L1, EPN2, EPS15L1, ERBIN, FADS2, FAF2, FBXL5, FBXO34, FBXW11, FGD4, FGGY, FN1, FNBP4, FOXJ3, FOXN2, FTH1, FTL, FUBP1, GAB2, GALNT10, GAPDH, GATAD1,
GCLC, GCNT3, GINS1, GLIS3, GNAQ, GNPDA1, GOLPH3L, GPAT3, GPC1, GPHN, GPS2, GRIN2B, GSE1, GSPT1, GTSE1, HACD3, HDAC4, HDGF, HECW1, HELZ, HIPK2, HJURP, HMGB1, HNF1A, HNRNPC,
HNRNPU, HSP90AA1, HSP90AB1, HSPA5, HUWE1, IARS1, ID1, IER3, IER5L, IGF1R, IGF2BP1, IGF2BP2, IGSF11, IMMT, INO80, INTS7, IPO7, IPO9, ITFG1, ITGA2, ITGB1, IWS1, JPT1, KCTD1, KDELR1,
KHSRP, KIAA1549, KIF4A, KLF6, KMT2A, KPNA2, KPNB1, KRT18, KTN1, LARP1, LARP4, LMCD1, LNPK, LOC112694756, LRBA, LRP6, LRPPRC, LRRC8A, LTN1, LUC7L, MACF1, MACROD1, MAGI3, MAML2, MAP1B,
MAP2K1, MAP3K20, MAP4K4, MB21D2, MBOAT7, MCM3AP, MCM8, MED13, MED27, MGME1, MGST1, MKI67, MLEC, MON2, MOSMO, MPG, MPZL1, MRTFB, MSN, MTREX, MUSK, MYADM, MYCBP2, MYL6, MYO1B,
MYOF, NAA25, NAA50, NACC2, NAMPT, NAT8, NCAPD2, NCAPD3, NCOA3, NDUFA12, NEDD8, NFIB, NLN, NONO, NQO1, NR3C1, NRCAM, NRP1, NSD3, NSMCE2, NSRP1, NUCKS1, NUP107, NUP205, NUP58,
NUP93, OSBPL1A, PA2G4, PABPC1, PACSIN2, PANK2, PARN, PBX1, PCDH9, PCSK5, PDIA4, PDS5A, PDSS2, PEAK1, PEBP1, PFKFB3, PFN1, PGRMC1, PHACTR4, PIBF1, PIN4, PKN2, PLCH1, PLP2, PNO1,
POLK, POLR1B, PPCDC, PPFIBP1, PPP1CB, PPP1R12A, PPP1R9A, PPP3CA, PRAG1, PRDX1, PRDX5, PRIM2, PRKCE, PRKCI, PRKD2, PRP4K, PRPF40A, PRR11, PRR14L, PRRC2B, PRRC2C, PSD3, PSMC2, PSMD1, PSMD14,
PSPC1, PTBP3, PTCD3, PTGES2, PTGES3, PTMA, PTPN11, PTPN9, PTPRA, PUM1, PUM2, R3HDM2, RAB10, RAB7A, RABGAP1L, RAD9A, RANBP17, RBBP6, RBBP8, RBL1, RC3H2, RCOR1, REEP3, RFWD3, RNF13,
ROCK2, RORA, RPL10A, RPL23A, RPL4, RPLP1, RPLP2, RPS14, RPS2, RPTOR, RSF1, RTN3, RXRA, S100A10, SBNO1, SCARB1, SCFD2, SDK2, SEC62, SECISBP2, SECISBP2L, SEMA3A, SEPTIN7, SEPTIN9, SET,
SETD3, SETX, SFTPA2, SFXN1, SHCBP1, SHTN1, SIL1, SKAP2, SLC11A2, SLC2A13, SLC38A10, SLC38A6, SLC6A6, SLC7A11, SLC7A5, SLMAP, SMAD3, SMARCC1, SMIM44, SNRNP40, SNRPA, SNRPB, SP3, SPAST, SPOP,
SPTAN1, SPTBN1, SQLE, SRP72, SRRM2, SSH2, SSR1, STAT1, STAU1, STIP1, STK32B, TAF2, TANGO6, TBC1D22A, TBC1D5, TBCD, TBCE, TBX18, TBXAS1, TEAD1, TFPI2, TGFB1, TIPARP, TKT, TLE1,
TMEM156, TMEM167A, TMEM182, TMEM65, TMOD3, TNFAIP8, TNFRSF1A, TNFRSF21, TNKS, TNPO3, TNS3, TPCN1, TPD52, TPST1, TPX2, TRAM2, TRIM56, TRIML2, TRIO, TRIP12, TRPC1, TSPAN15, TSPAN9, TSR1, TTC21B,
TUBA1B, TUBA1C, TUBB, TULP3, TUT4, TWIST2, TXN2, TXNDC12, TXNDC15, TXNRD1, U2SURP, UBASH3B, UBC, UBE2G1, UBE2G2, UBL4A, UCK2, UNKL, UQCRC2, USP22, USP3, USP34, USP47, USP48, USP9X,
UTP20, VEZT, VGLL4, VIM, VPS13A, VTI1A, WDR72, WNT7B, WWOX, XPO1, XPO5, XPR1, YY1, ZBTB20, ZC3HAV1, ZFAND5, ZFHX3, ZFP36L2, ZMYND8, ZNF217, ZNF367, ZNF573, ZNF592, ZNF782, ZRANB2

Down-regulated or lower (500):
FOCAD, TM4SF20, RALGPS2, DCTN1, TAOK3, GBE1, COXFA4, DOCK5, UBE3C, RBM5, INTS10, PI4KB, TM9SF4, AGR2, FMN1, TRIP11, GPATCH8, MSI2, NPR2, PTPN14, HDAC8, MTDH, SMOC1, HSPA9, S100A6,
CST1, WSB1, TRA2A, CUX1, MLXIP, ATP13A3, F11R, MAP4, GNE, KANK1, RAP1GAP2, PCGF5, PAFAH1B2, CSGALNACT1, HECTD4, SERBP1, SLC25A2, NT5C2, SERPINE1, CLPTM1, IGFBP4, SF3B1, RNF38, RBFOX3, SPSB1,
PCED1B, PRPF38B, ATE1, ZBTB38, CNTNAP3B, MALT1, SCAF11, LPGAT1, TMEM192, RIN3, RBM39, GPATCH1, FAT1, CLINT1, RARS1, AKAP13, SLC30A5, GOT2, MAP3K1, GON4L, PPP2R2A, INTS8, ABI1, UBAP1, TMEM181,
PCYOX1, ASXL1, BMP6, KLHL23, RPL28, LMBR1, CAMSAP2, ANK3, ATRX, KIF13B, VSIR, P3H4, ARMC9, H3-3B, MUC5AC, SEC23A, BLMH, DIS3L, ACLY, LTAP1, ETHE1, UBE2K, GSK3B, FBXL20, ST6GAL2,
CLIP2, PNKP, CACNA1D, EIF1, CTSD, BORCS5, ARRB1, ZSWIM6, RICTOR, ARHGAP21, LMTK2, BCL2L1, PAN3, ZMYM4, SKIL, ECH1, TACC1, ANKRD17, NUBP2, GCNT2, FLNA, SLC25A21, MYO10, DENND1A, MRPL13,
PTPRF, RPS11, CPEB4, HEATR5A, EVA1C, EIF3B, GOLGA2, ZFP64, UNC13A, BASP1, UBTF, CTSB, ELL2, ATP8B1, ASH1L, KLF13, MKLN1, USP32, SNRNP200, GOLGA4, B4GALT1, NOSTRIN, IMMP2L, SLC22A3, MAPK9,
LHFPL2, RIOK3, NUAK1, MTUS1, PHKA2, KHDC4, NVL, CTBP2, MDFIC, TBL1X, EHBP1, TMEM117, SLC35B4, PDE4D, PDE1C, AVPI1, PLAUR, DCLRE1C, TAX1BP1, UBE2R2, VPS35L, SCARA5, THOC2, CD44, RPL37A,
CLIP4, GMDS, EGLN1, MED13L, CYSTM1, TACC2, GPR107, ABCC3, UBXN7, THSD4, MUC5B, CALCOCO2, NECTIN2, NHS, TFPI, TLE5, SKP1, CLCN7, NBEA, COL4A4, SPIRE1, ANXA11, METTL16, HDLBP, TMSB4X,
CHD8, NCKAP5, ITCH, EPS8, EIF3M, FGG, PHKB, UBE3D, ADD3, RPS6KB1, NFAT5, LRMDA, LCLAT1, DCBLD2, PCNX2, PDE4B, CD46, DENND5B, ZMYM2, TPM4, R3HDM1, ENOSF1, LAMB1, ARHGAP26, FBXO11,
SRGAP1, ERBB3, TECPR2, STXBP4, PDE10A, PIK3C2A, ZEB1, TBC1D8, TCF12, GPX2, LIMD1, ATOSA, CLCN3, CP, RAPH1, KLF3, SPATS2, THSD7A, NHSL1, MAP7, PLCB1, CA12, SRC, GOLM1, TMEM245,
BRD10, SLC45A4, KIFC3, VPS54, SHANK2, PM20D1, FGB, UBE2H, CRTC3, LNX1, GLG1, PER2, PISD, ERBB2, MMAB, POLR2A, UBE2E3, FASTKD4, TTC6, ITGA3, SREBF1, FAU, GPC6, SLC23A1, ANXA4,
AHNAK2, NFIA, GOLPH3, KYNU, SRSF4, PTPN12, PTGS2, CCT6A, TRPC4AP, MTRFR, SHMT1, SNTB2, CNKSR2, SINHCAF, STRN3, ADAM17, DNAAF9, CDK6, SHLD1, SCN9A, ABCC4, PPP4R3A, ATXN3, HADHA, TUFM,
WNK1, SERINC5, POC1B, CALR, FILIP1, EAPP, FNBP1, CD164, PLCL2, AFTPH, ZNF331, THRB, ANXA7, PTPN3, PSIP1, C5, ARF4, PTPRM, ERC1, ARHGAP5, EPB41L4A, FGFR4, CLU, SH3KBP1, PALS2,
USP36, FCHO2, PPP6R2, IQGAP1, HECTD1, PTRH2, MRPL37, CYP24A1, UBXN2A, LARGE1, TSG101, EIF2AK3, PPP1R21, CYRIB, ADAM10, RRAS2, PPM1B, ANKRD44, VPS13B, ARID2, CHST11, CNNM2, G3BP2, PIKFYVE, SLC33A1,
FMNL2, GATAD2B, CRK, JUP, TGOLN2, TXNDC11, TTC7A, SPAG7, PAPPA, ITGB5, KIF1B, RNASEH1, PDE3A, ABCA7, LGR4, PTP4A1, WWC1, MAP3K14, RNF19A, APP, AUTS2, SNAP25, CST3, CHCHD2, ANXA2,
ST13, OGA, RBM47, UNK, VDAC2, JADE1, PDIA5, PPP4R1, PDCD4, STAT3, PCCA, COL4A3, ARL15, CRIM1, PDE8A, CLASP1, PROS1, MACROD2, MYO1E, SESTD1, KDM3B, PPIB, BCAS3, RARRES1, GPRC5A,
PSMD11, RBMS2, TGFBR2, SRBD1, DHX37, FGA, DTD1, PCBD2, RAB1A, PCNA, MTCH2, SMIM14, CUTA, NUCB1, COL5A2, USP45, MBTD1, RBM42, TAF1, HSPG2, CALD1, SPAG9, MINDY2, WASF2, BIRC6,
PICALM, PCNX1, RBPMS, RPS6, MTMR12, FUT8, HS2ST1, CNTN1, CCDC91, DENND4A, TPM1, TNRC6B, GNS, PAQR5, NR2F2, CHORDC1, ZBTB7A, KLF5, OPHN1, RHPN2, SDF4, PDIA6, SYT1, DNAJC7, EXT1,
SMC6, COX7C, RPS5, AFF1, RPL36A, TM4SF1, TBL1XR1, RPS16, LITAF, ABLIM1, EXOC6, TGM2, GEN1, OTUD5, SMAD2, ERC2, CPSF3, NR4A1, ETV6, ZNF146, LSM14A, MDM2, INF2, CDC42SE2, PTPRJ,
LDLRAD4, CLDN2, TRAPPC9, SUPT6H, ESYT2, EML4, FBXW7, PARD3B, LATS2, FOXP1, TTC28, ALG8, TP53, SUCLG2, RABEP1, BAIAP2L1, BICRAL, P4HB, BMPR1B, DUSP5, RPS12, MICU1, PLEC, ASPM, NIPBL
